Artemether_A-427
Homo sapiens, Harmonizome dataset Tahoe Therapeutics Tahoe 100M Perturbation Atlas

Artemether perturbation in A-427 cell line (Tahoe Therapeutics)

Set type: drug perturbation
Association: gene-drug perturbation associations by differential expression of gene following drug perturbation
Measurement: gene expression by RNA-seq

Increased expression (100):
HSP90AB1 SLC2A3 ERRFI1 NPM1 KDM3A ZBTB20 FXR1 HNRNPA2B1 PDK4 EIF4A2 DYNC1H1 ANXA1 MATR3 HNRNPU BIRC6 NEK7 DST MED13L AHNAK PUM2 KIF5B PJA2 SPTBN1 USP9X EEF1A1
XPO1 MARCHF6 ALDH1A1 OGA CXADR ECT2 CANX EGLN1 PPP2R2A TXNRD1 PPP6R3 PICALM CKAP5 EIF3A NIPBL GASK1B PLK2 RB1CC1 EIF4B SMYD3 NEBL CAMKMT KMT2C RERE DSPP
STARD4 AKT3 CCDC47 HNRNPH1 EPHA6 SPAG9 RLF LARS1 TPR RAD21 DHX36 HSPA8 ARL6IP1 CEP95 TENM3 APP MEMO1 NCKAP1 GIGYF2 H1-0 ZNF292 P4HA1 TNPO1 MDM2 ERBB4
LMO7 SQSTM1 ARHGAP12 TOP2B DCBLD2 PRKCI PHF3 PTGES3 NARS1 AFDN GPBP1 CSDE1 HUWE1 NAMPT HNRNPA1 HSPA5 KMT2E ARRDC3 BIRC2 THOC1 CHD1 ANKIB1 BZW1 OSBPL8 USP34

Decreased expression (100):
- GAPDH (glyceraldehyde-3-phosphate dehydrogenase)
- VIM (vimentin)
- TMSB10 (thymosin beta 10)
- AREG (amphiregulin)
- HSP90AA1 (heat shock protein 90 alpha family class A member 1)
- NLGN1 (neuroligin 1)
- FTL (ferritin light chain)
- ACTG1 (actin gamma 1)
- SEMA3A (semaphorin 3A)
- PFN1 (profilin 1)
- HMGA1 (high mobility group AT-hook 1)
- EGR1 (early growth response 1)
- RPL35A (ribosomal protein L35a)
- TUBA1B (tubulin alpha 1b)
- HMGA2 (high mobility group AT-hook 2)
- POTEF (POTE ankyrin domain family member F)
- SCD (stearoyl-CoA desaturase)
- ATP5F1B (ATP synthase F1 subunit beta)
- RPS6 (ribosomal protein S6)
- RPS8 (ribosomal protein S8)
- RPL23 (ribosomal protein L23)
- RAB7A (RAB7A, member RAS oncogene family)
- RPLP2 (ribosomal protein lateral stalk subunit P2)
- ANKRD12 (ankyrin repeat domain 12)
- LDHB (lactate dehydrogenase B)
- SEMA3C (semaphorin 3C)
- HSPB1 (heat shock protein family B (small) member 1)
- RPS13 (ribosomal protein S13)
- SMC4 (structural maintenance of chromosomes 4)
- SMURF2 (SMAD specific E3 ubiquitin protein ligase 2)
- TPI1 (triosephosphate isomerase 1)
- RPS21 (ribosomal protein S21)
- RPS19 (ribosomal protein S19)
- RASAL2 (RAS protein activator like 2)
- MYL12B (myosin light chain 12B)
- RPS23 (ribosomal protein S23)
- BCHE (butyrylcholinesterase)
- PHLDA1 (pleckstrin homology like domain family A member 1)
- LRRTM4 (leucine rich repeat transmembrane neuronal 4)
- RPL8 (ribosomal protein L8)
- RPS29 (ribosomal protein S29)
- RPL37A (ribosomal protein L37a)
- RPL9 (ribosomal protein L9)
- RPL19 (ribosomal protein L19)
- P4HB (prolyl 4-hydroxylase subunit beta)
- RPS14 (ribosomal protein S14)
- RPS15 (ribosomal protein S15)
- CNRIP1 (cannabinoid receptor interacting protein 1)
- RPLP1 (ribosomal protein lateral stalk subunit P1)
- S100A10 (S100 calcium binding protein A10)
- PPDPF (pancreatic progenitor cell differentiation and proliferation factor)
- GNAS (GNAS complex locus)
- DLC1 (DLC1 Rho GTPase activating protein)
- RPS27 (ribosomal protein S27)
- PRDX1 (peroxiredoxin 1)
- RTN4 (reticulon 4)
- TGM2 (transglutaminase 2)
- NHSL1 (NHS like 1)
- HLA-A (major histocompatibility complex, class I, A)
- RPL28 (ribosomal protein L28)
- SERPINB2 (serpin family B member 2)
- RPL34 (ribosomal protein L34)
- LOC102724023 (glutamine amidotransferase class 1 domain containing 3B)
- RPL11 (ribosomal protein L11)
- GCG (glucagon)
- MAP1LC3B (microtubule associated protein 1 light chain 3 beta)
- HSPD1 (heat shock protein family D (Hsp60) member 1)
- PSMA7 (proteasome 20S subunit alpha 7)
- TFPI (tissue factor pathway inhibitor)
- HDGF (heparin binding growth factor)
- SLC38A2 (solute carrier family 38 member 2)
- NAV3 (neuron navigator 3)
- TUBA1C (tubulin alpha 1c)
- PITPNC1 (phosphatidylinositol transfer protein cytoplasmic 1)
- RPS10 (ribosomal protein S10)
- RPL15 (ribosomal protein L15)
- ERO1A (endoplasmic reticulum oxidoreductase 1 alpha)
- CHCHD2 (coiled-coil-helix-coiled-coil-helix domain containing 2)
- RPS5 (ribosomal protein S5)
- S100A11 (S100 calcium binding protein A11)
- RPL12 (ribosomal protein L12)
- PKM (pyruvate kinase M1/2)
- DDIT3 (DNA damage inducible transcript 3)
- KCNQ5 (potassium voltage-gated channel subfamily Q member 5)
- RPS12 (ribosomal protein S12)
- RPS26 (ribosomal protein S26)
- CENPF (centromere protein F)
- CCND1 (cyclin D1)
- MAP1B (microtubule associated protein 1B)
- RPL31 (ribosomal protein L31)
- KPNB1 (karyopherin subunit beta 1)
- TPT1 (tumor protein, translationally-controlled 1)
- COX4I1 (cytochrome c oxidase subunit 4I1)
- TRA2B (transformer 2 beta homolog)
- ROBO2 (roundabout guidance receptor 2)
- RAN (RAN, member RAS oncogene family)
- KIF18B (kinesin family member 18B)
- PA2G4 (proliferation-associated 2G4)
- RPL32 (ribosomal protein L32)
- TUBB4B (tubulin beta 4B class IVb)
